Organism: Homo sapiens
Source: Enrichr library LINCS L1000 Chem Pert Consensus Sigs
Set type: genes differentially expressed after treatment with a drug or compound
Resource: https://maayanlab.cloud/sigcom-lincs/#/Download

Up-regulated or higher (242):
PLCB1, PSAT1, CD14, SEL1L3, KIF20A, MGLL, VPREB3, NPAS2, TPM4, PHACTR2, CXCL1, SLC7A5, CHN2, TPD52L1, ST3GAL1, MANSC1, COXFA4L2, CALML3, DNAJA3, SPINT2, SERPINE2, SOBP, EEIG1, AUTS2, HSPA1A,
CSF2RB, RNASE1, HSPA2, PUF60, SCAF11, TSPYL5, NRCAM, ACTA1, CRCT1, KCNJ15, NELL2, MMP9, PDZRN3, IL1A, SLC7A11, ACP5, TXNDC9, PTP4A3, ABHD6, LYZ, PTPN3, RAP1GAP2, TRPA1, CRISP3, AKR1B10,
TBL1XR1, ANXA3, SASH1, ATP9A, TRIM14, FXYD5, CSNK1A1, AK1, HK2, SPRY2, PLCXD1, SORL1, SLC38A1, SPRR2B, GRAMD4, CENPE, PROM1, LY6E, DDR2, CBX6, SLC4A7, DUSP4, TBXAS1, CBX5, ABCC1,
COMP, IER3, IGFBP4, PLOD2, CD36, CADM1, TNFRSF25, PAX5, CDS1, SPRR3, ANO1, PKP1, PCK2, IL6, XPOT, ITGAE, TSPAN13, JARID2, PBX1, WNT5A, PHLDA1, HBEGF, CPVL, IGFBP5, HSPA9,
DDIT4, MMP3, SHMT2, PKIG, DOCK9, S100P, EREG, VCAM1, ATP2A2, TRIB3, TGFBI, MOCOS, PDIA4, MORC4, STK10, PPM1H, UPP1, AMIGO2, SPINK4, TNNI1, ENPP1, RRS1, VEGFA, RAB4A, CSTA,
CARMIL1, SLC3A2, GALNT6, SERPINB5, MYL1, FAM168B, TFAP2C, LY96, ITGA6, SVIL, CMTM6, MAP3K5, MB, AQP3, GDF15, PXDN, ABCC4, CEMIP, KAZN, MBP, COL11A1, SPRY4, ADAM28, PFKL, DLD,
CFI, TNFRSF11B, LSM5, TFF1, RHOBTB3, LCN2, DEFA5, RBP1, ZNF706, RAB8A, MAP7, IL13RA2, FCGBP, TIMM9, TCEA1, FOXF1, LY6D, MMP12, HMGCS2, PTPN13, TTN, CALML5, UCP2, FZD10, RIN2,
RAC2, CTSC, TULP4, GNG11, THBD, ASNS, GATA6, IRAK1, TCN1, CDC25B, TNC, BICC1, MYH2, CXCL6, HBB, TPBG, ATP2A3, ARHGAP5, GPX2, STC1, CANX, IL1B, CPA3, PIK3C2B, IGFBP2,
SIM2, NRP1, CDH11, GLIPR1, FZD6, THAP11, CXCL8, DUSP6, MAP4K4, PFKFB3, PLIN2, HSPA5, SLN, P2RX5, ALOX5, HLA-DQB1, ECH1, PITX1, BIN1, PHGDH, CYBA, FGFBP1, DUSP3, MAT2A, SERPINB4,
OGT, CHAC1, G0S2, SOX9, TRIM44, OSBPL10, PLXNC1, LRIG1, TRIB2, STC2, ZHX2, PCSK1, XBP1, S100A12, ABCA1, MYL2, PLK1

Down-regulated or lower (246):
ABCG2, ACAA1, ACAT1, ACSL3, ACTA2, ADD3, ADGRF5, ADH1B, ADO, ADRB2, AGO3, AHCYL2, AKR7A2, ANXA4, AP3S1, APBB2, AQP4, ARHGAP29, ARHGAP44, ARL4A, ARMCX1, ASPN, ATF3, ATP6V1B1, BAMBI,
BBS4, BEX1, BIRC3, BTG3, C3, C4BPA, CAPN1, CAV1, CCL5, CD9, CDH1, CEACAM7, CEBPZ, CELF2, CES1, CHI3L2, CHP1, CLDN8, CLDND1, COCH, COL5A2, CPB2, CRIPT, CRYBG1, CTNNBL1,
CXCL10, CXCL13, CYBRD1, CYP4B1, DEFB1, DEPP1, DLK1, DNAJB4, DNAJC6, DTNA, EAF2, ECM2, EDN1, EFEMP1, EFHD1, EFNA1, EIF4E2, ELOVL2, EMP1, FABP5, FAU, FDPS, FGA, FGG, FKBP5,
FN1, FNTA, FOLR1, FOSB, FOSL2, FTH1, GADD45B, GATA2, GLUL, GNAS, GOLGA8H, GPRC5A, GPX7, GUK1, HMG20B, HOPX, HP, HPS5, HSD17B4, HSPB1, ID1, ID2, ID3, IFI44L, IFIH1,
IFIT1, IFIT2, IGBP1, IGF2BP3, IGFBP3, IP6K2, IRS2, ISG15, ITGB1BP1, ITM2A, IVNS1ABP, JADE3, KCNN2, KIF1A, KLF2, KLF6, KLHL24, KRT7, LETMD1, LPL, LRRFIP1, MAGEA3, MAGEA6, MAGEB2, MAOA,
MCOLN1, MEF2C, MELK, MFAP5, MICA, MMP7, MRPL33, MRPS16, MSLN, MSMO1, MT1E, MT1HL1, MUC1, MXRA5, MYB, NAP1L3, NCAM1, NCK1, NDUFA7, NFKBIA, NKX2-1, NTAN1, NVL, OPN3, OPTN,
ORM1, OSBPL9, OSER1, OXTR, PALLD, PAQR6, PBX3, PCCB, PDZD2, PEA15, PEBP1, PER1, PINLYP, PLPBP, PMP2, PNMA8A, PNRC1, POLR2F, PRDX1, PRKAG2, PRKCA, PRR15L, PRTN3, PTGER4, PTGS2,
PWP1, RAB11FIP1, RAB5C, RAB9A, RAMP1, RAP2C, RASGRP3, RASSF4, RBKS, RELB, RFC5, RGCC, RGS1, RGS2, RHOB, RHOC, RND1, RNF167, RPS4Y1, RPS5, RRAS, RUVBL2, SAMD4A, SCD5, SCPEP1,
SEC11A, SESN1, SFTPA2, SFTPB, SFTPC, SFTPD, SLPI, SMYD3, SNAP25, SNX10, SPAG9, SPARC, SRPX, STX12, STYXL1, SYBU, SYNE2, SYT11, TAGLN2, TBCE, TFCP2L1, TFDP2, THSD7A, TIE1, TIMP3,
TJP2, TMEM255A, TNFAIP3, TNIP1, TOP1, TP53I3, TRAP1, TRAPPC3, TSC22D3, TSPAN7, TUBA1A, TUBB2A, TUBB2B, TXNL4B, UBL5, WDR45, YBX3, ZBTB16, ZFP36L2, ZNF410, ZSWIM8

Gene list: Mifepristone
